Organism: Homo sapiens
Source: Harmonizome dataset Carcinogenome Chemical Perturbation Carcinogenicity Signatures
Set type: small molecule perturbation
Association: gene-small molecule perturbation associations by differential expression of gene following small molecule perturbation
Measurement: gene expression by L1000 assay

Increased expression (12):
AXIN1 IDE WFS1 SRC DUSP6 TWNK TPD52L2 STK10 CHIC2 CTNNAL1 SAV1 CAB39

Decreased expression (50):
- MSMO1 (methylsterol monooxygenase 1)
- C2CD5 (C2 calcium dependent domain containing 5)
- TXNDC9 (thioredoxin domain containing 9)
- PCNA (proliferating cell nuclear antigen)
- S100A8 (S100 calcium binding protein A8)
- NUP85 (nucleoporin 85)
- HAT1 (histone acetyltransferase 1)
- HMGCR (3-hydroxy-3-methylglutaryl-CoA reductase)
- HMGCS1 (3-hydroxy-3-methylglutaryl-CoA synthase 1)
- LLGL2 (LLGL scribble cell polarity complex component 2)
- CD81 (CD81 molecule)
- ZNF248 (zinc finger protein 248)
- CRNKL1 (crooked neck pre-mRNA splicing factor 1)
- HS2ST1 (heparan sulfate 2-O-sulfotransferase 1)
- KCTD2 (potassium channel tetramerization domain containing 2)
- SLC5A6 (solute carrier family 5 member 6)
- AOPEP (aminopeptidase O (putative))
- HSD17B7 (hydroxysteroid 17-beta dehydrogenase 7)
- INSIG1 (insulin induced gene 1)
- NSDHL (NAD(P) dependent 3-beta-hydroxysteroid dehydrogenase NSDHL)
- DHCR24 (24-dehydrocholesterol reductase)
- TMEM94 (transmembrane protein 94)
- DBI (diazepam binding inhibitor, acyl-CoA binding protein)
- ALDOC (aldolase, fructose-bisphosphate C)
- EVPL (envoplakin)
- KIF1A (kinesin family member 1A)
- ATRN (attractin)
- RBM4B (RNA binding motif protein 4B)
- IDI1 (isopentenyl-diphosphate delta isomerase 1)
- PANK2 (pantothenate kinase 2)
- DYNC1LI2 (dynein cytoplasmic 1 light intermediate chain 2)
- TSPOAP1 (TSPO associated protein 1)
- CHFR (checkpoint with forkhead and ring finger domains)
- FDXR (ferredoxin reductase)
- IDH3B (isocitrate dehydrogenase (NAD(+)) 3 non-catalytic subunit beta)
- CDR2L (cerebellar degeneration related protein 2 like)
- NOL3 (nucleolar protein 3)
- ACOX1 (acyl-CoA oxidase 1)
- BPHL (biphenyl hydrolase like)
- DHCR7 (7-dehydrocholesterol reductase)
- SLCO4C1 (solute carrier organic anion transporter family member 4C1)
- BAD (BCL2 associated agonist of cell death)
- KCNG2 (potassium voltage-gated channel modifier subfamily G member 2)
- HCFC1R1 (host cell factor C1 regulator 1)
- EPHX1 (epoxide hydrolase 1)
- SUPV3L1 (Suv3 like RNA helicase)
- ZKSCAN7 (zinc finger with KRAB and SCAN domains 7)
- FADS2 (fatty acid desaturase 2)
- IRAK4 (interleukin 1 receptor associated kinase 4)
- DSTN (destrin, actin depolymerizing factor)

Gene list: CRCGN017_MCF10A.WT.HP_24H:E12
endosulfan 11.22 um perturbation at 24 h in MCF10A.WT.HP (Carcinogenome)
